INTS6
Homo sapiens, Harmonizome dataset CM4AI KOLF21J CRISPRi Gene Perturbation Atlas

integrator complex subunit 6. DEAD box proteins, characterized by the conserved motif Asp-Glu-Ala-Asp (DEAD), are putative RNA helicases. The protein encoded by this gene is a DEAD box protein that is part of a complex that interacts with the C-terminus of RNA polymerase II and is involved in 3' end processing of snRNAs. In addition, this gene is a candidate tumor suppressor and is located in the critical region of loss of heterozygosity (LOH). Multiple transcript variants encoding different isoforms have been found for this gene. [provided by RefSeq, Apr 2015] (NCBI Entrez Gene Database, 26512)

Set type: gene perturbation
Association: gene-gene perturbation associations by differential expression of gene A following perturbation of gene B
Measurement: gene expression by RNA-seq

Increased expression (266):
HLF, PTCRA, LY6G5C, GPR75, ADAM29, TMEM176B, PTPN22, CCDC27, TF, DOK2, GTSF1, PRAP1, C1QL2, COL7A1, ZNF99, SLC6A3, AQP9, LY6H, GOLGA6L4, ADTRP, SLC6A12, MYH15, ABCG5, SPINT4, GPR35,
KASH5, AJM1, MINAR2, TEX29, LGALS9, GHRH, TLDC2, SAG, CCDC152, LAX1, SETSIP, TXNDC8, MPO, PRDM13, ANXA8, CYP2E1, CELF3, FAM180B, GALR2, IL4I1, LRRD1, SLC46A3, GPR52, GPR26, OSR2,
DSG3, RFPL3, BRINP3, TMEM121, C1orf146, SUSD2, BSX, RPL3L, GUCY2D, TRIM74, DIRAS2, SHH, SIGLEC7, MSC, OLFM4, BIRC7, KHDC3L, SLC30A4, SLC28A3, CA9, EPCIP, ADRB1, ASB4, SRPK3, RAB36,
SPATA22, UGT2B4, KHDC1L, NDP, DLK2, LGSN, TRIM31, APOBEC3A, FIMP1, PNMA6F, WASH8P, CIMAP1D, CIMAP1B, ZNF593OS, RAMACL, GNG5B, CFAP157, ASDURF, NECTIN4, GDF7, FRK, PABPC1L2B, SNX20, IRF5, CLDN2,
PCDHA7, PCDHA3, PVRIG, SLC22A14, GPR4, PLVAP, NDRG1, DAO, THPO, AMHR2, OPN5, IL1RN, SLC12A3, CREB3L3, KLRF1, TBX3, PGC, RNF40, GOLGA7B, CXCL16, FER1L6, ITIH2, CPA4, OR13A1, CLDN34,
CRHBP, KCNC2, GFRAL, ZP1, NACA2, CRYBA1, IHH, OR4D10, FUT3, NT5C1A, PLGLB1, LYZ, PRR15L, TBC1D26, PTGDS, ABHD1, EPHA10, GAL3ST2, MUC17, FOXE3, CAMK2B, GOLGA6A, WFDC8, F2RL3, NPFFR1,
CLEC4C, LYL1, DRC5, TBX1, DNAJB13, ERICH6, RNF112, SLC13A1, OXGR1, ASTL, HSD17B13, GPR61, CTSS, PATE3, MROH2A, NEUROD1, GPD1, PODN, NRGN, MYADML2, GPR150, OR6B1, RIN1, NR2F2, DHRS2,
CLEC18A, ZNF835, ERAP2, FCER1G, GOLGA8T, NLRP6, SLA, C10orf90, LAMP3, DEFB134, CTSF, ORM2, ITPKA, LRRC74A, GH2, TMEM156, TMPRSS12, TGM4, GSC2, RAB7B, ZNF396, LYPD1, PCDH9, CNR1, KIF3B,
ZC3H12B, IL17RB, C2CD4C, NAA16, SRGAP1, LYPD6, ELFN2, MUSTN1, HTR3E, ZBTB26, NDUFB3, ASB14, INSM1, LRRC3, VEGFD, UPB1, KLF5, HLTF, ZSCAN16, LRP2BP, RPS6KA2, PPP1R35, SGPP1, NANP, RUFY2,
FAM234B, SERPINE3, APBB1IP, IRX4, CCDC97, TIMM17B, STK40, MVK, ZMPSTE24, ZFPM1, RARS2, ETFRF1, LNPEP, PCDH17, C16orf86, TTC9, SH2B3, E2F8, LIMK1, PPP4C, ZNF324B, TMEM97, SERPINA5, COL1A2, TRMU,
KLHDC2, RB1, ARFIP2, TPMT, ATF4, ERI1, COX20, SLC12A4, PTGES, ADPRS, ACADSB, TSFM, REX1BD, SPIN2A, PELO, FLT4

Decreased expression (132):
B3GNT8, MBLAC1, FZD1, CMPK2, STYK1, NPPA, OR2A14, EDN3, SLC22A8, AZGP1, SH2D7, TTLL2, SGK2, HCST, KCNRG, ALPK2, MYCT1, TUBB8, PTH2, TCEANC, KCNS1, IDI2, IGSF22, ZNF600, PDCD1LG2,
PNMA8B, DOK7, IL1A, LOC112694756, CFAP119, C2CD4B, OR52N2, TRMT11, GPR27, PCDH11X, ANXA2, ZNF225, DPEP1, PPFIBP1, RFFL, SYTL5, ARMCX6, LRCH3, MAP3K6, FBP2, SHISAL2A, APPBP2, TMEM144, TOE1, NEIL1,
CECR2, SEPTIN8, ATP6V1A, SLF2, NPEPPS, LRRN2, SLCO6A1, PLCXD1, NUDCD2, BEX4, JPH3, MTA1, YIPF6, GPAT4, ZNF830, CCDC73, ZBED8L, TMEM267, CDC5L, DERL2, FAR2, FBH1, SLC24A4, KANSL2, CEP72,
GLRB, ZNF524, NUDT17, IL17D, ELMO1, ACP3, CARMIL3, MYO3A, LCMT1, FBXO34, COL6A1, C17orf100, UVSSA, NUDT2, RAP2B, EIF2B3, LIG4, SNED1, CENPC, PKD2, PIAS1, PPP1R12B, BRMS1L, TIMM50, EPPK1,
SRPK2, ACACA, TTC23, AAK1, EXTL3, PRPSAP1, PHKA1, CRYZL2P-SEC16B, PDE4C, NPC2, IRAK4, MCCC2, INCENP, SDHAF1, GPR176, PYGL, HADHA, RPGR, MAFB, ATG9A, ANKRD30BL, MELTF, FBXL5, SEMA3D, RNF19B,
EPC2, PIGQ, STK17B, PARG, LXN, SUDS3, CHEK2
